REST
Homo sapiens, Harmonizome dataset CM4AI KOLF21J CRISPRi Gene Perturbation Atlas

RE1-silencing transcription factor. This gene encodes a transcriptional repressor that represses neuronal genes in non-neuronal tissues. It is a member of the Kruppel-type zinc finger transcription factor family. It represses transcription by binding a DNA sequence element called the neuron-restrictive silencer element. The protein is also found in undifferentiated neuronal progenitor cells and it is thought that this repressor may act as a master negative regular of neurogenesis. Alternatively spliced transcript variants have been described [provided by RefSeq, Jul 2010] (NCBI Entrez Gene Database, 5978)

Set type: gene perturbation
Association: gene-gene perturbation associations by differential expression of gene A following perturbation of gene B
Measurement: gene expression by RNA-seq

Increased expression (323):
KCNK2, GSG1, KLHL1, BEX1, S100B, CRB1, KLHL31, SPHK1, CD70, CACNG3, SLC44A1, TGM6, SPRR2F, ERMN, TMPPE, TNFRSF13B, CLEC19A, NPIPB8, SCRT1, NAA11, KLHL35, NEUROD4, DNAJC5G, PRLHR, CARMIL3,
OTUD7A, CELF3, MGAM2, UNC13A, KCNJ9, MBD3L1, FGF21, CSMD3, PAX4, LYVE1, NANOS3, NANOS2, SPAG6, TMEM176B, ENTHD1, IL22RA1, SLC26A1, VWA5B2, SSTR1, SIRPB2, GDNF, ASB17, GATA1, BMP5, MRC1,
ASGR2, NRXN1, KCNU1, NMUR2, HIC1, HES2, TLDC2, SGCD, BTBD19, CYP4B1, MUC20, SPINK13, SLC30A2, GPR21, TNIP3, FBLN2, SLC39A5, DEFB106B, CYP4F12, CACNG1, ZNF556, FBXW4, MOGAT2, OCM2, SHE,
GRM6, LOC124901872, CCER2, CXCL13, KRT86, KRT81, SLC2A2, TMPRSS6, PROC, ASB4, SRPK3, LY6K, KCND3, HTR3E, GATA2, GPX5, GBP4, EIF2S3B, LOC124906892, KRABD1, OR56B2, EXOC1L, CIMAP1B, MDFIC2, INSYN1,
SMIM35, CIBAR2, JHY, VXN, DEPP1, ASDURF, SMCP, PTH, PRB4, PCDHA2, ACTL10, MICAL3, FPR3, FAM3D, CES3, TAS2R3, WEE2, GPR6, PIGZ, NDRG1, SIX2, C1orf87, TRIM60, DAO, PGA3,
PLB1, UTS2, GLIPR1L2, PTPRN2, APOBEC1, MYH15, TLR6, TLR1, IL6, GOLGA7B, OR2AT4, TMEM233, TMPRSS11D, NPR3, NIM1K, CGB2, DDX4, NUTM2A, PLGLB2, ACKR1, CCDC27, TBC1D21, POU2AF1, TBXA2R, SCN3B,
FSTL5, NPAS4, LYL1, ZNF534, COX7B2, PAQR4, FOXE3, TTC9B, HUS1B, PAGE4, OR9Q1, C17orf107, LCN1, CTAGE4, AQP7, EHF, PHACTR3, KCNK7, HTR2A, MAGEB17, HKDC1, TMEM204, TMEM65, BPIFB1, FOSB,
RIMS1, CRHR1, TSPAN32, CHI3L2, PCDH12, SLX1B, OSR1, IL33, GPR150, NMBR, GPRC5D, MMP12, LRRC25, CYP2D6, PCDHAC2, LMX1A, WNK4, DBH, OR6B1, PDK4, ZNF831, SYT5, TTC22, NKAIN2, GJB3,
LRRK2, SLC8A1, CD86, OR52N1, RHAG, VSTM4, PEX5L, ZNF843, RERGL, NR5A1, CTSS, SLC6A20, MMEL1, MOBP, ST18, RGS4, PLCD4, HIGD2B, CHRNB2, UBE2G2, MPG, SFSWAP, ROBO2, NMNAT2, SYT9,
SHROOM4, ANKUB1, EXOC6B, MSL3, DOCK2, CNTNAP5, GLDC, GABRB3, PCLO, RDH10, TMEM178B, PHYHIPL, APLP1, SYT4, ENTPD3, KMO, EVI2A, FGGY, PRAP1, HTR4, TARBP2, TMEM255B, SRGAP2, MAPK14, TEAD1,
ATP6V0A1, CBX5, GTF2B, MSX1, MOB2, CDH22, APOOL, GOSR2, CAPRIN2, TRIM62, PPM1E, CLN5, NHSL1, EXOC6, CPTP, DDIAS, NDUFAF7, ITPRID2, SNORC, LIN54, GPR158, SEZ6, IL18BP, RAB3C, RIMS2,
SPAG5, CISD2, TRPM3, SULF1, PWWP2B, WWP1, SAMD3, SNAP25, MYB, SKIL, GMCL2, DOCK3, MAP7D1, MMP16, MFSD2A, SCRN1, OLFM3, TRMT11, ALDH3A2, SNTG1, SYT13, AIMP1, GRN, ADCK1, SENP2,
PPP1R15A, NELL2, SYN3, PHKA2, SUN2, LARP6, WDR17, INA, TNFRSF8, POFUT2, TUBB3, ABHD2, DCBLD1, PSMB9, NPIPB5, SCN5A, PRPF38A, HERC1, HADHA, RGS6, RWDD2A, TMEM268, VEGFA

Decreased expression (160):
PADI3, LRRTM2, SEMA3G, CBX4, TTC36, SLC9C2, RPA4, TAL2, CCDC158, TNFSF10, DNAH10, OSBPL2, ZDHHC11B, BTNL2, C8orf48, TNS4, RXRB, ZMYND15, SPDEF, CAMK1G, EIF3C, STAP1, FGF18, CYP4Z1, DAND5,
DDX5, NUTM2B, TWF2, C3orf49, SLC22A6, CD164, GOLGA8K, PCDHB13, GUCY1A1, AHRR, PLA2G2A, AMN, GPR68, CPHXL2, ANKRA2, ANAPC15, TACSTD2, POMP, RNF17, HNRNPD, SERPINA11, NETO2, LOC124900192, FKBP11, COX6C,
AKR1B1, DNM2, POGLUT1, SFRP4, AANAT, NCMAP, ID3, EMC2, IGSF6, SLC16A8, SNRNP48, MFSD8, CLSPN, ZBTB44, ZNF619, IRF9, RPL34, BNIP2, NCBP1, HRK, PRRG3, CBS, DYNLL1, FKBP4, NDUFAF4,
SAPCD2, TBPL1, KPNA2, WDR44, RRP15, RPL8, KDM6B, CDH12, PDXK, ENPP1, PRADC1, NOTCH4, METTL2B, BAX, GSPT1, DDX49, ZNF527, POU5F1, KCTD4, LKAAEAR1, TRIM2, CACNA1G, DCAF15, CCNC, TP53INP2,
CD248, SOX12, KIF1C, PPT1, SDHB, DCTN6, CDCA4, REM2, HEATR4, PFKP, NAA16, EIF1, PRDX1, U2AF1, IDI1, C8orf76, TAF4, CYB5R2, DNAJB11, ZNF18, PHPT1, SPATA2, RER1, FAT1, SLC25A16,
TMBIM1, MAOA, VWF, OVCH1, RAMP1, LHX1, TNN, SPAG1, DMPK, MFGE8, NICOL1, KCNJ11, SFT2D3, CELA2B, BBS12, GOT1, FLVCR2, YTHDC2, AEBP1, CXCL6, RPL18, TNFAIP2, F3, GPATCH1, LRRCC1,
ZDHHC5, MTOR, INPP5K, ARF4, ZFAND2A, DLG4, EDC3, FGD6, SFPQ, RPL41
